Organism: Homo sapiens
Source: Enrichr library LINCS L1000 Chem Pert
Set type: genes differentially expressed after treatment with a drug or compound
Resource: https://clue.io/

Up-regulated or higher (78):
ADCYAP1, ADH5, ADSS2, AGPAT1, AHCYL2, ALB, AP1S1, AP2B1, ARMC6, AURKA, BCKDHB, BMP3, C11orf71, C2orf72, CARMIL1, CCDC59, CCND2, CD44, CDC42, CDKN1B, CFH, CLDN7, CLDND1, CNOT1, CNPPD1,
DPM2, DPT, DTX2, EI24, EID1, ENTPD4, ERBIN, HEXB, HNRNPA3, IFI44L, IGF2R, IGFALS, JUN, KDSR, KIF22, KIR3DL1, KNL1, LAMB4, LOC220594, LOX, LOXL2, MAP2K6, MAPRE3, MIIP, NEU2,
NOP14-AS1, NOX1, NR2E3, NR3C1, NR3C2, NRF1, NRG1, OPRM1, OR1D2, PHC1, PPP2R5D, PRCP, PRKCI, PRPF18, PTMA, PTPRO, PVR, SIGLEC8, SNTB2, SPICE1, TAF1A, TM9SF1, UBAP2L, ULK2, VPS26C,
YME1L1, ZNF821, ZNF862

Down-regulated or lower (72):
ALDOC, AMDHD2, ANGPTL2, ANKRD12, ANPEP, ANXA11, ANXA5, AP3S2, ARG2, ARHGAP25, ARHGAP32, ARID4B, ARPC2, ATXN7L1, BABAM2, C3, CA12, CACNA1I, CACYBP, CALCRL, CALM1, CAPRIN1, CCHCR1, CD3G, CD4,
CD6, CD81, CDC25B, CHTOP, CNIH1, CREBBP, CSN3, CSNK2A1, CTSD, CYLC1, DAXX, DDX4, DENR, DNAJA3, DYNC1I1, EED, EGFR, EID1, ERAP1, FAM13A, FBXO9, GADD45A, GOSR1, GPD2, HADHA,
HROB, IARS2, ICAM1, IQGAP1, IQSEC3, JADE2, KIF14, KLHL21, KXD1, MAP2K5, MNAT1, NUP93, OXA1L, PHGDH, RFC2, SESN1, STAT3, TMCO1, TMEM97, USP14, WASHC5, ZNF586

Gene list: CPC008 MCF7 6H-BRD-K10846167-10.0
